Organism: Homo sapiens
Source: CM4AI KOLF21J CRISPRi Gene Perturbation Atlas, Harmonizome

Up-regulated genes (231):
ABI3, ADAM12, ADAM33, ADAMTSL2, ADPRHL1, AGO3, AGTR1, AHSG, AJM1, ALAS2, ANKK1, ANXA2, APOBEC3A, ARG2, BEST2, BEST3, BSND, C11orf91, C17orf113, C1orf53, C1QTNF2, C1RL, C6orf163, CA5A, CAPN9,
CARD9, CATIP, CATSPER1, CCR3, CD248, CEL, CELA2A, CENATAC, CEP295, CISH, CLDN2, CLDN23, CLDN6, CLRN1, CNR2, COL12A1, COL20A1, COLEC10, CPA4, CTSF, CXADR, CYP2C9, CYTH4, DAND5, DNAJB11,
DQX1, DSG3, DUSP29, EFEMP2, ELF4, ENTPD8, ESYT1, EVC, F11, FAM216B, FOXB2, FRMPD1, FSD2, GCSAM, GNAT3, GOLGA8T, GPR132, GPR183, GPR55, GSPT1, GSR, GTF2H3, HAAO, HCN2, HLA-DPA1,
HLF, HPCAL4, HSD3B7, ICAM2, IDS, IFT46, IKZF3, IL17REL, IL37, IMPG1, IZUMO1, KCNE2, KIF20A, KIZ, KLF4, KLHL17, KLK11, KMO, KRTAP13-4, LASP1, LMOD3, LRRC39, LRRC43, LRRC46, LRRK2,
LYZ, MAGEL2, MAMDC4, MAP3K7, MARCOL, MC1R, MGLL, MPHOSPH10, MPL, MPZL2, MSANTD5, MST1, MUCL3, NAXE, NCCRP1, NCR1, NEURL3, NKX2-2, NLRP10, NMBR, NNT, NRN1, NUF2, NUP85, OPRL1,
OPRM1, OR1B1, OR1F1, OR2AJ1, OR52E4, OR52H1, OR52I2, OR56B2, OR9H1, ORM1, OVCH1, PABIR2, PCDHB9, PDCD1, PEAK3, PERM1, PITX3, PKNOX1, PLPP4, PLSCR2, PMIS2, PNLIPRP1, POM121C, PON3, PRKACA,
PRM1, PRSS33, PTPRN, PWWP3B, RAB3IP, RAD51AP2, RASGRP3, RELA, RELN, RGS10, RGS13, S100A12, SAG, SAXO1, SEC31B, SEPTIN12, SERINC4, SHBG, SHLD3, SIDT1, SLC11A1, SLC16A5, SLC25A20, SLC25A31, SLC26A9,
SLC2A7, SLC37A2, SLC38A8, SLC46A3, SLC5A1, SMAD9, SMIM17, SMIM5, SMTNL1, SOST, SOX30, SOX6, SP7, SPAG4, SPATA12, SPDYC, SPP2, SULF1, SULT6B1, SVOP, SYCP2, SYNGR4, SYTL4, TBC1D10C, TBC1D23,
TEKT3, TG, TLDC2, TMED6, TMEM100, TMEM121, TMEM132C, TMEM151A, TMEM154, TMEM212, TMEM40, TMPRSS11F, TMPRSS7, TNC, TRA2A, UCHL1, UPK3A, USH1G, USP6NL, VSTM1, VWF, WDR64, YPEL4, ZBTB18, ZBTB2,
ZFP37, ZHX1, ZMYND10, ZNF354C, ZNF436, ZPBP

Silenced gene: UNC45A
